Organism: Homo sapiens
Source: Enrichr library LINCS L1000 Chem Pert
Set type: genes differentially expressed after treatment with a drug or compound
Resource: https://clue.io/

Up-regulated or higher (80):
- FGFR2 (fibroblast growth factor receptor 2)
- HAVCR1 (hepatitis A virus cellular receptor 1)
- CA14 (carbonic anhydrase 14)
- BTF3P11 (basic transcription factor 3 pseudogene 11)
- ETV2 (ETS variant transcription factor 2)
- C6orf62 (chromosome 6 open reading frame 62)
- BCAR3 (BCAR3 adaptor protein, NSP family member)
- CDHR1 (cadherin related family member 1)
- AMDHD2 (amidohydrolase domain containing 2)
- CUL9 (cullin 9)
- RFC2 (replication factor C subunit 2)
- ZKSCAN5 (zinc finger with KRAB and SCAN domains 5)
- CCDC25 (coiled-coil domain containing 25)
- ADCY3 (adenylate cyclase 3)
- CACNG4 (calcium voltage-gated channel auxiliary subunit gamma 4)
- AGPAT1 (1-acylglycerol-3-phosphate O-acyltransferase 1)
- CAT (catalase)
- DCAF10 (DDB1 and CUL4 associated factor 10)
- CCKBR (cholecystokinin B receptor)
- OGT (O-linked N-acetylglucosamine (GlcNAc) transferase)
- TLE6 (TLE family member 6, subcortical maternal complex member)
- AP1S1 (adaptor related protein complex 1 subunit sigma 1)
- DDIT4 (DNA damage inducible transcript 4)
- LYRM1 (LYR motif containing 1)
- DNAH9 (dynein axonemal heavy chain 9)
- CUL5 (cullin 5)
- BAHCC1 (BAH domain and coiled-coil containing 1)
- P2RY14 (purinergic receptor P2Y14)
- ERAP1 (endoplasmic reticulum aminopeptidase 1)
- ARSD (arylsulfatase D)
- ADH5 (alcohol dehydrogenase 5 (class III), chi polypeptide)
- PAGR1 (PAXIP1 associated glutamate rich protein 1)
- HK1 (hexokinase 1)
- STX1A (syntaxin 1A)
- CDH3 (cadherin 3)
- FBXL12 (F-box and leucine rich repeat protein 12)
- TRIM13 (tripartite motif containing 13)
- C2CD5 (C2 calcium dependent domain containing 5)
- ADCY2 (adenylate cyclase 2)
- EPB41L2 (erythrocyte membrane protein band 4.1 like 2)
- ADAM10 (ADAM metallopeptidase domain 10)
- DYNC2LI1 (dynein cytoplasmic 2 light intermediate chain 1)
- CYP2J2 (cytochrome P450 family 2 subfamily J member 2)
- EID1 (EP300 interacting inhibitor of differentiation 1)
- CBLL1 (Cbl proto-oncogene like 1)
- AAK1 (AP2 associated kinase 1)
- MSX1 (msh homeobox 1)
- KIF5C (kinesin family member 5C)
- LSM5 (LSM5 homolog, U6 small nuclear RNA and mRNA degradation associated)
- H2AC11 (H2A clustered histone 11)
- SLC19A4P (solute carrier family 19 member 4, pseudogene)
- CD33 (CD33 molecule)
- CYP2W1 (cytochrome P450 family 2 subfamily W member 1)
- CRB1 (crumbs cell polarity complex component 1)
- JUN (Jun proto-oncogene, AP-1 transcription factor subunit)
- CACNG5 (calcium voltage-gated channel auxiliary subunit gamma 5)
- BCAS3 (BCAS3 microtubule associated cell migration factor)
- CD40 (CD40 molecule)
- C1QA (complement C1q A chain)
- ACTL8 (actin like 8)
- ZNF91 (zinc finger protein 91)
- TAF6 (TATA-box binding protein associated factor 6)
- DTNA (dystrobrevin alpha)
- CCL25 (C-C motif chemokine ligand 25)
- OTUB1 (OTU deubiquitinase, ubiquitin aldehyde binding 1)
- ERLIN1 (ER lipid raft associated 1)
- IL6ST (interleukin 6 cytokine family signal transducer)
- EZH2 (enhancer of zeste 2 polycomb repressive complex 2 subunit)
- IRS4 (insulin receptor substrate 4)
- GRID2 (glutamate ionotropic receptor delta type subunit 2)
- SLC27A3 (solute carrier family 27 member 3)
- TATDN2 (TatD DNase domain containing 2)
- CALU (calumenin)
- PKP3 (plakophilin 3)
- ADM (adrenomedullin)
- ATXN1 (ataxin 1)
- ASRGL1 (asparaginase and isoaspartyl peptidase 1)
- ACTL7B (actin like 7B)
- NPAS2 (neuronal PAS domain protein 2)
- NPRL2 (NPR2 like, GATOR1 complex subunit)

Down-regulated or lower (66):
ACAA1, ADCK2, AMOT, ANGPT2, ANO10, APOE, ASB8, ATG4B, ATP2C1, ATP6V0B, ATXN7L1, B4GALT7, BCLAF1, BSPRY, CCHCR1, CCND1, CD164, CD6, CDK16, CENPC, CHMP6, CR2, CSNK1A1, CSRNP2, DEPDC5,
DICER1, DKC1, DLEC1, DPP6, DPY19L2P2, EGFR, EHF, EML3, ETF1, EXOSC2, FKBP4, GCNT3, GGCX, GNPAT, GP2, GRM2, GUCY1B2, HDLBP, HFE, HNRNPH2, HSP90AA1, HSPH1, HTATSF1, IGFBP1, IGHM,
KNOP1, MELK, NOTCH1, NR2E3, NREP, NRG1, NRIP3, OGDH, PCLAF, PTPRC, RFX5, ST3GAL5, TIMM9, TP53BP2, XBP1, ZNF586

Set: CPC006 U937 6H-dg-041-40.0
